chlortetracycline-1958
Homo sapiens, Enrichr library Old CMAP

Set type: genes differentially expressed after treatment with a drug or compound
Resource: http://www.broadinstitute.org/cmap/

Up-regulated or higher (100):
ACAA2, ANKZF1, ANP32A, ARF3, ARFGEF1, ARHGEF12, ARHGEF5, AXIN1, CD2BP2, CDK5RAP2, CDT1, CENPO, CHAC1, CIZ1, CLIP2, COMT, COPS7B, CSNK1G2, CYP27B1, DAXX, DCSTAMP, DDX54, DELE1, DENND4B, EHMT2,
EXOSC7, FAM174B, FASTK, FKBP8, GAA, GATB, GIMAP5, GNPTAB, GPR21, GRK6, GSK3A, GYS1, HOXC10, HSF1, ICAM1, KCTD15, KLF12, KLF6, KRI1, LDB1, LITAF, LPCAT4, LPP, MAOA, MAP4,
MAPKBP1, METTL22, MPV17, MRPL33, MTARC1, MUC1, NOTCH2, NSD1, NVL, P2RX6, PBX2, PCGF2, PCSK7, PDK2, PHKG2, PIGV, PIM2, PKMYT1, PPDPF, PREP, PYCR3, RAD54L, REG1A, RIPOR1, RNF167,
RRBP1, SBNO2, SERPINH1, SH3BP2, SLC26A6, SLC38A7, SMO, SORT1, SOX4, SUGP1, TINAGL1, TMSB15A, TNFAIP1, TRIM62, USE1, USF2, USP2, VAC14, VPS33A, WARS1, WNT7A, WSCD1, ZKSCAN3, ZNF337, ZYX

Down-regulated or lower (100):
- ABCD3 (ATP binding cassette subfamily D member 3)
- ACAP2 (ArfGAP with coiled-coil, ankyrin repeat and PH domains 2)
- ACTL6A (actin like 6A)
- AGL (amylo-alpha-1,6-glucosidase and 4-alpha-glucanotransferase)
- AMIGO2 (adhesion molecule with Ig like domain 2)
- AMOTL2 (angiomotin like 2)
- ANAPC10 (anaphase promoting complex subunit 10)
- ANKS1A (ankyrin repeat and sterile alpha motif domain containing 1A)
- APOBEC3B (apolipoprotein B mRNA editing enzyme catalytic subunit 3B)
- APPL1 (adaptor protein, phosphotyrosine interacting with PH domain and leucine zipper 1)
- BCL10 (BCL10 immune signaling adaptor)
- CASP7 (caspase 7)
- CCNP (cyclin P)
- CDC73 (cell division cycle 73)
- CETN3 (centrin 3)
- CHORDC1 (cysteine and histidine rich domain containing 1)
- CHUK (component of inhibitor of nuclear factor kappa B kinase complex)
- CLPX (caseinolytic mitochondrial matrix peptidase chaperone subunit X)
- COL4A5 (collagen type IV alpha 5 chain)
- CRYBG3 (crystallin beta-gamma domain containing 3)
- CXCL6 (C-X-C motif chemokine ligand 6)
- DAPP1 (dual adaptor of phosphotyrosine and 3-phosphoinositides 1)
- DEK (DEK proto-oncogene)
- DNAJB14 (DnaJ heat shock protein family (Hsp40) member B14)
- DNAJC3 (DnaJ heat shock protein family (Hsp40) member C3)
- DPYD (dihydropyrimidine dehydrogenase)
- EGLN1 (egl-9 family hypoxia inducible factor 1)
- EIF1B (eukaryotic translation initiation factor 1B)
- EIF2AK3 (eukaryotic translation initiation factor 2 alpha kinase 3)
- FBXO5 (F-box protein 5)
- FPGT (fucose-1-phosphate guanylyltransferase)
- FUBP3 (far upstream element binding protein 3)
- GCLM (glutamate-cysteine ligase modifier subunit)
- GTF2F2 (general transcription factor IIF subunit 2)
- HERPUD1 (homocysteine inducible ER protein with ubiquitin like domain 1)
- IFT57 (intraflagellar transport 57)
- IRS1 (insulin receptor substrate 1)
- JRKL (JRK like)
- KCTD9 (potassium channel tetramerization domain containing 9)
- KIF18A (kinesin family member 18A)
- KIF20B (kinesin family member 20B)
- KLF2 (KLF transcription factor 2)
- LACTB2 (lactamase beta 2)
- LBR (lamin B receptor)
- LOC220594
- LOC728498
- LYRM2 (LYR motif containing 2)
- MAD2L1 (mitotic arrest deficient 2 like 1)
- MAP4K3 (mitogen-activated protein kinase kinase kinase kinase 3)
- MED4 (mediator complex subunit 4)
- MEX3C (mex-3 RNA binding family member C)
- MICU2 (mitochondrial calcium uptake 2)
- MINDY3 (MINDY lysine 48 deubiquitinase 3)
- MRPL19 (mitochondrial ribosomal protein L19)
- MSH2 (mutS homolog 2)
- MYL12B (myosin light chain 12B)
- NAA50 (N-alpha-acetyltransferase 50, NatE catalytic subunit)
- NEIL3 (nei like DNA glycosylase 3)
- NEMF (nuclear export mediator factor)
- NUCB2 (nucleobindin 2)
- OGFRL1 (opioid growth factor receptor like 1)
- OSTM1 (osteoclastogenesis associated transmembrane protein 1)
- PARG (poly(ADP-ribose) glycohydrolase)
- PCNX4 (pecanex 4)
- PIK3C2B (phosphatidylinositol-4-phosphate 3-kinase catalytic subunit type 2 beta)
- PLA2G12A (phospholipase A2 group XIIA)
- PLEKHF2 (pleckstrin homology and FYVE domain containing 2)
- POTEKP (POTE ankyrin domain family member K, pseudogene)
- PRELID3B (PRELI domain containing 3B)
- PROCR (protein C receptor)
- PRRG1 (proline rich and Gla domain 1)
- PSPH (phosphoserine phosphatase)
- PTER (phosphotriesterase related)
- RNF38 (ring finger protein 38)
- RPS25 (ribosomal protein S25)
- SACM1L (SAC1 like phosphatidylinositide phosphatase)
- SDHAF3 (succinate dehydrogenase complex assembly factor 3)
- SERPINB2 (serpin family B member 2)
- SH2D2A (SH2 domain containing 2A)
- SHCBP1 (SHC binding and spindle associated 1)
- SIPA1L3 (signal induced proliferation associated 1 like 3)
- SLC25A24 (solute carrier family 25 member 24)
- SLC30A9 (solute carrier family 30 member 9)
- STIL (STIL centriolar assembly protein)
- STK39 (serine/threonine kinase 39)
- TEAD1 (TEA domain transcription factor 1)
- TMEM242 (transmembrane protein 242)
- TMEM267 (transmembrane protein 267)
- TOGARAM1 (TOG array regulator of axonemal microtubules 1)
- TVP23B (trans-golgi network vesicle protein 23 homolog B)
- UBA2 (ubiquitin like modifier activating enzyme 2)
- UBE2NL (ubiquitin conjugating enzyme E2 N like (gene/pseudogene))
- UBE2W (ubiquitin conjugating enzyme E2 W)
- UFM1 (ubiquitin fold modifier 1)
- USP8 (ubiquitin specific peptidase 8)
- VSIG10 (V-set and immunoglobulin domain containing 10)
- WASF1 (WASP family member 1)
- ZBTB11 (zinc finger and BTB domain containing 11)
- ZNF146 (zinc finger protein 146)
- ZNF302 (zinc finger protein 302)
